OR10Z1 knockdown 96h HCC515
Homo sapiens, Enrichr library L1000 Kinase and GPCR Perturbations

Set type: genes differentially expressed after knockdown, knockout, mutation or overexpression of the named gene
Resource: https://clue.io/

Up-regulated or higher (300):
SH3GL2, NFKB2, PLA2G10, MECP2, MAPK4, BACH1, STARD13, CYP2B6, GPC1, PTEN, MACO1, RPGRIP1, BCAT2, PPP2R2B, PSME2, HES2, HHLA2, TBL1X, PAWR, MPDZ, R3HCC1L, CCNP, FHIT, ANGPT4, ELSPBP1,
AXIN1, CSRP2, POLL, CASP5, ZFR2, RNF44, NIPSNAP1, APC, MARCHF5, HPS6, SOAT2, KANK3, KLF17P1, CAPZB, HMGCR, FLII, ADGRV1, FBXL5, CDC7, CBLB, APC2, GIT2, LRRC3, ZNRF4, FASTKD2,
LRRC42, ACTMAP, SRGAP3, KIF21B, MARK4, E2F5, TPM2, POGZ, HSPB1, COPS2, SPIDR, DAAM1, GHITM, AVPR1A, HIGD1B, UBQLN4, TAOK3, TUBB2B, IDUA, ZNF140, RPL13, DCTN6, ASIP, CACNA1S, PLPPR1,
PRPF38B, SMAD4, KIAA1661, TPM1, TSGA10, GLP2R, PRDM5, ARID1A, TMEM212, MAP3K3, GTF3C5, ACACA, SPOCK2, NDFIP1, PKN2, PDGFRA, RPL21, KANK1, ZSCAN2, OSBPL9, GABRG2, PCSK6, SNAPC4, TEX14, UTF1,
RFPL2, FDFT1, CYRIA, ZMYM4, PAK5, BLTP1, MYT1, SCRN1, H1-1, GABRA5, TNNI3K, LGI1, RRM2, ESRP2, SERTAD3, TBC1D9, ITGAE, ARB2A, SLC12A4, PRKRA, AQR, IRGQ, S1PR1, BICRA, GABARAPL1,
CBY1, PACSIN3, WDR13, CEP152, SARDH, SEC24B, STXBP2, TNRC6B, DESI2, RALGPS1, RPL30, TMEM94, FN3K, TNFAIP1, PALLD, TBC1D30, CLIC4, NFRKB, ZBTB5, FLJ20712, COL8A1, TBC1D12, DENND3, TNNC2, GFOD1,
GNA13, SWAP70, CHRNA6, VAV1, CEP43, OR7E19P, RANBP17, MAGEL2, IL12RB1, GNG3, EIF1, AGAP2, DNM1, ACHE, SCARF1, INTS11, GRIK1, FRY, EPHX2, ANAPC2, NLGN4Y, DESI1, BEGAIN, BLCAP, CDK5R2,
EPB41L5, IBTK, MYH2, NBEAL2, SHC3, NOTCH1, GPR4, ASPM, RTN1, ETV3, ADRA2C, FOXD3, SLC10A3, PSG11, ADAP1, ATP2A2, GNAS, PCP4, HEATR6, UBE2K, ZC3H7B, MGAT4A, CACNB2, FLRT1, FKBP4,
LIMS2, SLC7A2, GID4, KLK2, FSHB, TBR1, PPID, CCNB1, ZSCAN16, HEPH, CYLD, NCOR1, MEX3D, B3GAT1, CD300A, GREB1, ASIC2, UQCRC2, SEMA4G, TNNI1, RNF126, FAM193A, GAMT, TCIRG1, CCDC181,
NTRK3, TUG1, ZNF124, CENPC, STK25, BCO1, ACTB, RGS14, CTBP2, TSC1, VENTX, MAGI2, GDPD5, ASTN1, TNXB, SLC12A1, SLC27A5, ATXN7L3B, CRYZL1, TMEM183A, NCOA2, INSIG1, EPHA1, RGS7, ST6GALNAC2,
SLC18A3, XPNPEP3, ART1, NOS1AP, ERC2, ABO, TGFB2, AFF4, DAZL, GCDH, PDPR, TRPC4, PCDHA3, SH2D1A, CD101, AGXT, HHIPL2, ZNF44, N4BP3, EGLN2, LRRC36, NDST1, CNNM1, PPARA, MAEA,
SOD2, RBFOX1, CROCC, HSD17B7, ZNF629, ZNF33B, ACADSB, PWP1, PKD1P1, FGF18, SERGEF, PTCD2, TGFB3, SLC2A9, ADGRL4, POT1, MIA2, PNISR, PLCE1, RFPL3, PNPLA3, FAAH, NXPE4, LAMC3, PRKAB2

Down-regulated or lower (300):
AKR1A1 ALK ALKBH4 AMPD3 ANXA2 AOC2 AP1B1 ARAF ARHGAP26 ARL3 ASCL2 ASCL3 B3GNT3 BATF BMP10 BNIP1 BOLA1 C10orf88 C1orf216 C3orf36 CA12 CAPN2 CARD10 CASR CCDC70
CCNO CCR1 CD63 CDKAL1 CEP250 CHCHD3 CKMT2 CLN6 CLNS1A CMKLR2 CNTNAP1 COL17A1 COX10 CRCP CRYGA CRYGC CSF2 CSPP1 CSRP1 CT55 CT62 CUL4B CYP19A1 DCAF1 DDX49
DEXI DICER1 DNAJC8 DOCK5 DRC9 DSN1 DUSP14 E2F1 EEF1A1 EIF2B3 EIF3M EIF4G2 EIF5A2 EIF5B ENOX2 EPN2 EPYC ESF1 FASTKD4 FBLN2 FGF1 FKBP15 FNBP4 FNTA FOLR3
FOXN3-AS2 FUS FZD8 GABPB1 GABRG3 GCK GDNF GIGYF2 GNAQ GNB5 GORASP2 GPN1 GPN2 GPR12 GPR173 GPR39 GRTP1 GSN-AS1 GTF3C3 GTPBP3 H3-3B H3-4 HAUS5 HGC6.3 HJURP
HLA-DMA HOXB8 HPF1 HSD17B10 HTN3 HTR1D HUNK IFNA21 IFT56 IGHMBP2 IK IL11 IL21 IL21R IMPA1 INPP1 INPP5B IPPK IRGC ITK KATNB1 KCNC3 KCNK7 KLHL21 KRT34
KRT75 KXD1 LAMP1 LHFPL2 LHX5 LIMA1 LINC00837 LIPC LOC100127886 LOC100507009 LOC646934 LOC730227 LPCAT3 LPO LRRC20 LRRC23 LRRC8E LY6G6E LY9 MAGED2 MAMLD1 MAP7D3 MAPK13 MASP2 MEAK7
MORC3 MRPS18B MRPS34 MTHFD1 MTNR1B MUC7 MYBBP1A MYG1 MYO10 NAP1L4 NAV3 NBR2 NDUFA2 NDUFB2 NEU2 NHP2 NOL8 NPHP1 NPPB NUFIP1 ONECUT2 OR12D2 OTUD7B P3H1 PAGR1
PCDHGA3 PEX7 PGS1 PHLDA1 PIK3CG PIM2 PKIA PLEKHA8P1 PLPPR2 POLM POLR2J POP1 POPDC3 PPFIBP1 PPIEL PPP1R3A PPP2CB PPP6R3 PRELID3A PRICKLE3 PRKCG PRPF18 PRPS1 PRRC2A PSEN2
PSMB4 PSMD14 PSMD2 PTPRS PYGM PYGO1 RAB38 RAD51 RARS2 RBCK1 RECQL4 RERGL RESF1 RFC2 RNF113A RPL23A RPL32 RPL39 RPL41 RPL7A RPLP0 RPLP1 RPS13 RPS21 RPS23
RPS4X RRP7A RRP8 RSRC2 RSU1 SAP30 SBF1 SCEL SCRG1 SDC1 SDF2 SEC22A SF3B2 SF3B3 SGK2 SH3BGRL3 SH3BP1 SIPA1L1 SKP1 SLC13A2 SLC15A1 SLC25A42 SLC38A12 SLC39A8 SLC52A2
SLC6A4 SLC7A10 SMAGP SMARCA2 SMOX SMUG1 SNRNP40 SNTB2 SNX29 SORBS2 SPRYD7 SSRP1 TBC1D10B TBCA TCL6 TEDAR THOC1 THYN1 TMCO1 TRAIP TRPC4AP TSC22D4 TSPO TSR2 TTI2
UBN1 UCK2 UMPS USP19 UXT VIL1 WDR25 WIPF1 WNT1 YKT6 ZBP1 ZBTB39 ZDHHC6 ZMIZ1 ZNF107 ZNF212 ZNF276 ZNF324 ZNF343 ZNF365 ZNF391 ZNF460 ZNF484 ZNF592 ZPR1
